Organism: Mus musculus
Source: Enrichr library HDSigDB Mouse 2021
Set type: gene signatures collected for Huntington's disease research
Resource: https://www.hdinhd.org/

Genes (137):
- Accs (1-aminocyclopropane-1-carboxylate synthase (inactive))
- Acta2 (actin alpha 2, smooth muscle, aorta)
- Adamts15 (ADAM metallopeptidase with thrombospondin type 1 motif 15)
- Adamts16 (ADAM metallopeptidase with thrombospondin type 1 motif 16)
- Adamts8 (ADAM metallopeptidase with thrombospondin type 1 motif 8)
- Adamtsl1 (ADAMTS-like 1)
- Adcy6 (adenylate cyclase 6)
- Airn (antisense Igf2r RNA)
- Amigo2 (adhesion molecule with Ig like domain 2)
- Ano1 (anoctamin 1, calcium activated chloride channel)
- Aoc3 (amine oxidase, copper containing 3)
- Arglu1 (arginine and glutamate rich 1)
- Arhgap10 (Rho GTPase activating protein 10)
- Arhgef7 (Rho guanine nucleotide exchange factor)
- Arid3b (AT-rich interaction domain 3B)
- Asb2 (ankyrin repeat and SOCS box-containing 2)
- Bend3 (BEN domain containing 3)
- Bgn (biglycan)
- Bmp5 (bone morphogenetic protein 5)
- C1qtnf7 (C1q and tumor necrosis factor related protein 7)
- Capn15 (calpain 15)
- Carmn (cardiac mesoderm enhancer-associated non-coding RNA)
- Ces5a (carboxylesterase 5A)
- Cnn1 (calponin 1)
- Cog7 (component of oligomeric golgi complex 7)
- Col18a1 (collagen, type XVIII, alpha 1)
- Crip1 (cysteine-rich protein 1)
- Crispld2 (cysteine-rich secretory protein LCCL domain containing 2)
- Crtc3 (CREB regulated transcription coactivator 3)
- Ctnna3 (catenin alpha 3)
- Des (desmin)
- Dnah8 (dynein, axonemal, heavy chain 8)
- Dok6 (docking protein 6)
- Dstn (destrin)
- Eif4e3 (eukaryotic translation initiation factor 4E member 3)
- Emilin1 (elastin microfibril interfacer 1)
- Ephx3 (epoxide hydrolase 3)
- Errfi1 (ERBB receptor feedback inhibitor 1)
- Espl1 (extra spindle pole bodies 1, separase)
- Fbxl22 (F-box and leucine-rich repeat protein 22)
- Fgl2 (fibrinogen-like protein 2)
- Filip1l (filamin A interacting protein 1-like)
- Flna (filamin, alpha)
- Foxs1 (forkhead box S1)
- Frk (fyn-related kinase)
- Fstl1 (follistatin-like 1)
- Fzd5 (frizzled class receptor 5)
- Gbp11 (guanylate binding protein 11)
- Gpr20 (G protein-coupled receptor 20)
- Gucd1 (guanylyl cyclase domain containing 1)
- Gucy1b1 (guanylate cyclase 1, soluble, beta 1)
- Hspb2 (heat shock protein family B (small) member 2)
- Il34 (interleukin 34)
- Irag1 (inositol 1,4,5-triphosphate receptor associated 1)
- Itga10 (integrin, alpha 10)
- Itga8 (integrin alpha 8)
- Kctd16 (potassium channel tetramerisation domain containing 16)
- Ldb3 (LIM domain binding 3)
- Lgals8 (lectin, galactose binding, soluble 8)
- Lingo4 (leucine rich repeat and Ig domain containing 4)
- Lipg (lipase G, endothelial type)
- Lmna (lamin A)
- Lmod1 (leiomodin 1 (smooth muscle))
- Map3k20 (mitogen-activated protein kinase kinase kinase 20)
- Map3k7cl (Map3k7 C-terminal like)
- Marveld1 (MARVEL (membrane-associating) domain containing 1)
- Melk (maternal embryonic leucine zipper kinase)
- Mnd1 (meiotic nuclear divisions 1)
- Mob2 (MOB kinase activator 2)
- Moxd1 (monooxygenase, DBH-like 1)
- Mprip (myosin phosphatase Rho interacting protein)
- Mustn1 (musculoskeletal, embryonic nuclear protein 1)
- Myh11 (myosin, heavy polypeptide 11, smooth muscle)
- Myl9 (myosin, light polypeptide 9, regulatory)
- Mylk (myosin, light polypeptide kinase)
- Myocd (myocardin)
- Myom1 (myomesin 1)
- Nab1 (Ngfi-A binding protein 1)
- Nexn (nexilin)
- Nrip2 (nuclear receptor interacting protein 2)
- Obscn (obscurin, cytoskeletal calmodulin and titin-interacting RhoGEF)
- P2rx1 (purinergic receptor P2X, ligand-gated ion channel, 1)
- Palld (palladin, cytoskeletal associated protein)
- Parp8 (poly (ADP-ribose) polymerase family, member 8)
- Pask (PAS domain containing serine/threonine kinase)
- Pde3a (phosphodiesterase 3A, cGMP inhibited)
- Pdlim1 (PDZ and LIM domain 1 (elfin))
- Pdlim3 (PDZ and LIM domain 3)
- Peak1 (pseudopodium-enriched atypical kinase 1)
- Pgf (placental growth factor)
- Phtf2 (putative homeodomain transcription factor 2)
- Pla2r1 (phospholipase A2 receptor 1)
- Plce1 (phospholipase C, epsilon 1)
- Plec (plectin)
- Plin4 (perilipin 4)
- Pln (phospholamban)
- Polm (polymerase (DNA directed), mu)
- Ppp1r12a (protein phosphatase 1, regulatory subunit 12A)
- Prox2 (prospero homeobox 2)
- Ptges3l (prostaglandin E synthase 3 like)
- Rasl11a (RAS-like, family 11, member A)
- Rasl12 (RAS-like, family 12)
- Rccd1 (RCC1 domain containing 1)
- Rcn3 (reticulocalbin 3, EF-hand calcium binding domain)
- Rnu11 (U11 small nuclear RNA)
- Rock1 (Rho-associated coiled-coil containing protein kinase 1)
- Ror1 (receptor tyrosine kinase-like orphan receptor 1)
- Samd11 (sterile alpha motif domain containing 11)
- Sapcd2 (suppressor APC domain containing 2)
- Serping1 (serine (or cysteine) peptidase inhibitor, clade G, member 1)
- Sgca (sarcoglycan, alpha (dystrophin-associated glycoprotein))
- Sh3bgr (SH3-binding domain glutamic acid-rich protein)
- Sh3pxd2a (SH3 and PX domains 2A)
- Six5 (sine oculis-related homeobox 5)
- Slc19a1 (solute carrier family 19 (folate transporter), member 1)
- Slc38a11 (solute carrier family 38, member 11)
- Slmap (sarcolemma associated protein)
- Smad6 (SMAD family member 6)
- Susd2 (sushi domain containing 2)
- Susd5 (sushi domain containing 5)
- Tagln (transgelin)
- Tgfb1i1 (transforming growth factor beta 1 induced transcript 1)
- Tgfb3 (transforming growth factor, beta 3)
- Tmem231 (transmembrane protein 231)
- Tnxb (tenascin XB)
- Tpm1 (tropomyosin 1, alpha)
- Tpm2 (tropomyosin 2, beta)
- Trabd2b (TraB domain containing 2B)
- Traf3ip2 (TRAF3 interacting protein 2)
- Tshr (thyroid stimulating hormone receptor)
- Uba2 (ubiquitin-like modifier activating enzyme 2)
- Vstm4 (V-set and transmembrane domain containing 4)
- Whrn (whirlin)
- Wnt5b (WNT family member 5B)
- Wtip (WT1 interacting protein)
- Zbtb10 (zinc finger and BTB domain containing 10)
- Zc2hc1a (zinc finger, C2HC-type containing 1A)

Gene list: Mural Cell-Enriched Genes PMID25700174
Study: PMID:25700174
